Aprepitant_A-427
Homo sapiens, Harmonizome dataset Tahoe Therapeutics Tahoe 100M Perturbation Atlas

Aprepitant perturbation in A-427 cell line (Tahoe Therapeutics)

Set type: drug perturbation
Association: gene-drug perturbation associations by differential expression of gene following drug perturbation
Measurement: gene expression by RNA-seq

Increased expression (100):
- VIM (vimentin)
- TMEM41B (transmembrane protein 41B)
- GCG (glucagon)
- AREG (amphiregulin)
- PTMA (prothymosin alpha)
- HNRNPH1 (heterogeneous nuclear ribonucleoprotein H1)
- EGLN1 (egl-9 family hypoxia inducible factor 1)
- PABPC1 (poly(A) binding protein cytoplasmic 1)
- MKI67 (marker of proliferation Ki-67)
- VCL (vinculin)
- TBC1D5 (TBC1 domain family member 5)
- JMJD1C (jumonji domain containing 1C)
- OGA (O-GlcNAcase)
- NKTR (natural killer cell triggering receptor)
- MNAT1 (MNAT1 component of CDK activating kinase)
- BBX (BBX high mobility group box domain containing)
- ELF2 (E74 like ETS transcription factor 2)
- AAK1 (AP2 associated kinase 1)
- ATAD2B (ATPase family AAA domain containing 2B)
- RPS8 (ribosomal protein S8)
- MED13L (mediator complex subunit 13L)
- MDM2 (MDM2 proto-oncogene)
- ITGA2 (integrin subunit alpha 2)
- RTN4 (reticulon 4)
- EXOC6B (exocyst complex component 6B)
- ZNF148 (zinc finger protein 148)
- ERO1A (endoplasmic reticulum oxidoreductase 1 alpha)
- CRACD (capping protein inhibiting regulator of actin dynamics)
- MIS18BP1 (MIS18 binding protein 1)
- TRIO (trio Rho guanine nucleotide exchange factor)
- CEP70 (centrosomal protein 70)
- TFDP2 (transcription factor Dp-2)
- RPL36A (ribosomal protein L36a)
- AKAP12 (A-kinase anchoring protein 12)
- ANK2 (ankyrin 2)
- EXOC6 (exocyst complex component 6)
- BIRC6 (baculoviral IAP repeat containing 6)
- KIAA1328 (KIAA1328)
- CEP170 (centrosomal protein 170)
- TAF15 (TATA-box binding protein associated factor 15)
- FBXW7 (F-box and WD repeat domain containing 7)
- BIRC2 (baculoviral IAP repeat containing 2)
- BCHE (butyrylcholinesterase)
- HERC1 (HECT and RLD domain containing E3 ubiquitin protein ligase family member 1)
- RPLP1 (ribosomal protein lateral stalk subunit P1)
- S100A6 (S100 calcium binding protein A6)
- RALGPS2 (Ral GEF with PH domain and SH3 binding motif 2)
- SETD5 (SET domain containing 5)
- USP53 (ubiquitin specific peptidase 53)
- RPL26 (ribosomal protein L26)
- AFF1 (ALF transcription elongation factor 1)
- SDK1 (sidekick cell adhesion molecule 1)
- CCNY (cyclin Y)
- SLC49A4 (solute carrier family 49 member 4)
- UVRAG (UV radiation resistance associated)
- MAP4 (microtubule associated protein 4)
- PIAS1 (protein inhibitor of activated STAT 1)
- PUM2 (pumilio RNA binding family member 2)
- SSH2 (slingshot protein phosphatase 2)
- UBR5 (ubiquitin protein ligase E3 component n-recognin 5)
- KLC1 (kinesin light chain 1)
- PSMA7 (proteasome 20S subunit alpha 7)
- UBE2E1 (ubiquitin conjugating enzyme E2 E1)
- CDK19 (cyclin dependent kinase 19)
- SMYD3 (SET and MYND domain containing 3)
- SPIRE1 (spire type actin nucleation factor 1)
- EHBP1L1 (EH domain binding protein 1 like 1)
- CKAP2 (cytoskeleton associated protein 2)
- ARPC2 (actin related protein 2/3 complex subunit 2)
- EIF2AK2 (eukaryotic translation initiation factor 2 alpha kinase 2)
- USP9X (ubiquitin specific peptidase 9 X-linked)
- ABHD3 (abhydrolase domain containing 3, phospholipase)
- RPS29 (ribosomal protein S29)
- WRN (WRN RecQ like helicase)
- CRIM1 (cysteine rich transmembrane BMP regulator 1)
- ANKRD36 (ankyrin repeat domain 36)
- ANKIB1 (ankyrin repeat and IBR domain containing 1)
- PRKD3 (protein kinase D3)
- VCAN (versican)
- TM4SF1 (transmembrane 4 L six family member 1)
- NEK7 (NIMA related kinase 7)
- ZFR (zinc finger RNA binding protein)
- WWTR1 (WW domain containing transcription regulator 1)
- BLTP1 (bridge-like lipid transfer protein family member 1)
- MAPK8 (mitogen-activated protein kinase 8)
- NCOA1 (nuclear receptor coactivator 1)
- NT5C2 (5'-nucleotidase, cytosolic II)
- APBB2 (amyloid beta precursor protein binding family B member 2)
- TRPC4AP (transient receptor potential cation channel subfamily C member 4 associated protein)
- WDR41 (WD repeat domain 41)
- PDE4D (phosphodiesterase 4D)
- ZFAND6 (zinc finger AN1-type containing 6)
- PTBP3 (polypyrimidine tract binding protein 3)
- NCK1 (NCK adaptor protein 1)
- RPS12 (ribosomal protein S12)
- TXNL4A (thioredoxin like 4A)
- ESCO1 (establishment of sister chromatid cohesion N-acetyltransferase 1)
- KHDRBS1 (KH RNA binding domain containing, signal transduction associated 1)
- TSG101 (tumor susceptibility 101)
- RPS14 (ribosomal protein S14)

Decreased expression (100):
SEMA3A GAPDH NLGN1 SEMA3C PCDH7 DPYD MMP12 CCN2 SLC38A2 EGR1 SCD SLC7A11 HSP90AA1 PHLDA1 ROBO2 ALDH1A1 SLC2A3 ANXA1 ZBTB20 USP34 LDHA CCNL1 HSP90AB1 CCND1 PCBP2
ZNF804A POTEF TENM3 KIF5B HMGA2 ZSWIM6 BRD2 ACTG1 CALR ATP5F1B CUBN DST LOC112694756 TEAD1 HSP90B1 LRRTM4 ASH1L EIF4G3 HSPD1 TSC22D2 SYT1 UAP1 ERRFI1 DDX5 CCT4
SRRM2 ITGB1 DDIT3 HNRNPU RAB7A EEF2 TARS1 GJA1 IFIH1 TBL1XR1 NR5A2 MSRB3 TTC3 NHSL1 PRR16 CDK6 MEMO1 MGAT4C EIF4G1 ZNF638 ASXL2 SERPINB2 RHOA LARS1 EHBP1
ITGBL1 IARS1 ARIH1 NRXN3 UBAP2 DTNA PTMS PFN1 CCT5 EPHA5 ANKS1B NECTIN3 AXIN2 MAP1B MATR3 CDC42BPA DLC1 CSMD3 PGK1 YBX1 BDP1 INTS6 CANX RICTOR HERC4
